BRD-K95237249_-666_MCF7_6.0_h_10.0_um
Homo sapiens, Harmonizome dataset LINCS L1000 CMAP Signatures of Differentially Expressed Genes for Small Molecules

Set type: small molecule perturbation
Association: gene-small molecule associations by differential expression of gene following small molecule perturbation
Measurement: gene expression by L1000 assay

Increased expression (4):
- 1060P11.3
- ANXA6 (annexin A6)
- SYNGR2 (synaptogyrin 2)
- TOB1 (transducer of ERBB2, 1)

Decreased expression (9):
CADM1 CNN3 GNAS GPNMB SCG2 SQLE SYBU TFPI2 XIST
